Set: IL17F
Species: Homo sapiens
Database: Harmonizome dataset LINCS L1000 CMAP CRISPR Knockout Consensus Signatures
Description: interleukin 17F. The protein encoded by this gene is a cytokine that shares sequence similarity with IL17. This cytokine is expressed by activated T cells, and has been shown to stimulate the production of several other cytokines, including IL6, IL8, and CSF2/GM_CSF. This cytokine is also found to inhibit the angiogenesis of endothelial cells and induce endothelial cells to produce IL2, TGFB1/TGFB, and monocyte chemoattractant protein-1. [provided by RefSeq, Jul 2008] (NCBI Entrez Gene Database, 112744)
Link: https://ncbi.nlm.nih.gov/gene/112744
Set type: gene perturbation
Association: gene-gene associations by differential expression of gene A following perturbation of gene B
Measurement: gene expression by L1000 assay

Increased expression (250):
SSBP2, POLE2, BEX1, GAPDH, CXCL12, MAL, PTGS2, TMT1A, AK4, LYZ, PRDX2, EAPP, ARID4A, SELL, DLK1, ATP6V1D, CHEK2, NDN, CSTA, HBB, RPA3, FABP7, ADH5, DPYD, HOXC6,
FCER1A, MDFIC, SLC35A5, TMEM38B, CD36, NREP, GSTO1, WDR7, MAT2B, CCNA2, ACAT2, IGFBP5, DCXR, PEG3, GTPBP8, BCL11A, UQCRC2, PTPRN2, CLCA4, TYRP1, IKBKE, GUCY2C, RGS4, ATP5F1C, ASH2L,
HADHA, PPBP, CETN2, THYN1, SNCA, CEP15, ITGAE, MAP2K6, SLC5A6, PLEKHF2, HSPA8, DCK, CPVL, DACT1, NUP37, IFT52, SPINK5, TXNDC9, COG7, NDUFAB1, HBD, CDH3, TCEAL1, NTS, TRMT2B,
PADI2, GEMIN2, LSM5, CD200, COMMD10, SKIC8, RPRD1A, ARPC5, CSRP3, PKIA, CA2, DOK5, ETFA, CD48, B3GNT2, DLGAP5, GCK, STEAP1, ANGPT1, DAZAP2, ARL6IP1, RPS5, SELENOP, PLPBP, CD2,
CGRRF1, CNOT8, RMI1, OIP5, H1-10, C7, CDC20, NUDT21, RSL24D1, ABHD10, SCAMP1, NDFIP1, ADH1C, GTF2H5, GINS2, DPYSL3, ME2, NDUFB5, ADH1B, COQ8A, CKS2, CD52, BIRC5, GCA, THBS2,
NPR3, SNX10, GYPC, CD59, UGP2, MAGT1, GAS1, FAM162A, GATC, PRKAR2B, PTTG1, PRIM1, ADRA2A, FGL2, ELOVL6, PSMA2, PTPRZ1, MRPL39, ATG5, MOCS2, OCRL, EAF2, RTN1, EDEM3, CREBL2,
METTL9, APOO, PPP3CB, AKAP7, SLC44A4, HMMR, GNA13, CTSS, TSNAX, S100A8, SLC2A3, ENO2, TLR4, CAMK2N1, ADPRM, CEL, PEX3, CLCA1, ITM2A, TCEAL9, HPF1, SKAP2, RPP30, SNRPG, INSIG1,
LMCD1, AKT3, SELENOW, TSPAN6, NIT2, SNRNP25, SLC27A2, RMND1, PLP1, VBP1, HIPK3, NDUFS4, TOX3, COPS4, WNT5A, NRGN, PEX2, FMO4, TBC1D15, MACIR, AURKB, ORC4, OAZ1, IFT46, ERI2,
GINS1, TMEM50B, HERPUD1, FAR2, BDH1, CNTNAP2, MAD2L1, ENPP2, RAB32, FKBP5, FRZB, CAND1, COMMD8, PIGN, SKP1, TUBB2A, LARS1, TXNL1, SV2A, KRCC1, ARL3, ATRAID, IRAK3, GCH1, VPS26C,
LSM3, RAD51, CDC42, ZBED8, CTSC, CA14, STIMATE, MED6, RPL26L1, MT1F, CLDN8, CEP57, JAK2, ARHGAP15, HS3ST1, MAB21L2, THOC7, RDH11, ATP5PD, DARS2, ANK2, PLN, TRPV2, DTWD1, RPP40

Decreased expression (250):
MET, HMOX1, SLC7A5, YBX3, ANXA3, TNFRSF10B, TGM2, RRBP1, MGLL, PIEZO1, CP, PODXL, INHBB, IFI6, KRT14, PILRB, PGGHG, NCOR2, SIK1, HSPA1A, KLK11, GNAS, PNN, AHNAK2, BRD4,
RGCC, SLPI, PLAAT3, DGKD, TGFB1, AKR1B1, DOCK9, CUX1, KANK1, CSGALNACT1, MYO6, HSPB8, PLXND1, ANKRD11, LIMCH1, TFPI2, FNDC3B, SPP1, BASP1, HIP1R, LAMB1, KRT17, LAMA5, EPS8L2, CD81,
USP47, AMOTL2, PLXNB2, MYC, CAV1, SPATA20, PXDC1, CDK5RAP3, PLK2, SMAD7, JMJD1C, PTP4A3, ARHGAP29, GNA11, MTCL1, LRRFIP1, EFNA1, TM4SF1, SLC7A1, DNAJC2, SRRT, NXN, GOLGA8A, MMP7, SNRNP70,
SOX9, UBR4, INPPL1, KRT7, OXA1L, NPIPA1, MBNL2, ID1, LRFN4, MICAL1, EIF4G3, SLC2A5, ZYX, SKIC2, PLEC, PARP12, SGK1, RBCK1, IGFBP1, TGFBI, DNMT1, RHBDF2, CD163, IGF2R, CDA,
SH3BP4, TBL1X, IGF2BP3, WASHC4, CARD10, STK25, C1QB, PKD1P1, NPC1, FXYD5, MYOF, NBPF10, CASP2, PFKFB3, TRIO, PIAS3, CFB, TNFRSF12A, EIF6, MPRIP, SYNM, LAMB3, GPX3, CHAC1, DST,
TNFRSF21, TAPBP, MICALL1, PDE4A, MID1, RHOF, MED13, LTBP2, LRP4, SF3B2, PRAME, PPP1R14B, TXNRD1, IRAK1, BGN, MEST, DSP, HSPA2, ABCG1, H2BC5, DDAH1, NKTR, PAEP, RUNX3, H2BC12,
RIN2, CD93, MVP, VWF, IER5, ACADVL, RND3, CPSF1, ABCC1, TNK2, AGRN, RGS5, FBLN2, GAA, FHL2, SENP6, ALAS1, GOLGA8H, ALOX5, ITGA3, HSPG2, TRIP6, USP7, CCDC86, CCNL2,
IGFBP6, S100A11, ARHGEF10, APOD, TCIRG1, ARHGEF7, ACTN4, CD151, CHST15, HSF1, SIK3, TPM1, CD320, TMPRSS4, ENPEP, IFITM2, DEGS1, LPCAT1, PRSS23, STC2, PMEPA1, BRD2, BCL3, MNT, PIP,
GNL2, LYPD1, LOXL2, CSRP1, GRINA, NSMF, ABCC3, BCAT2, NCOA2, GNG11, ANO1, GGT1, TSPAN12, ITSN2, RANBP2, PCDH9, NUDT9, FUT1, PEG10, C3, CRYAB, MYH9, CTSL, CRISPLD2, BAG6,
CAV2, TACSTD2, DVL1, SPG7, EGR1, SEMA5A, KDR, OAS3, GPRC5A, PLOD3, NOTCH1, ARAP1, TCIM, SLC7A11, SLC1A1, BAZ2A, ST3GAL5, KRT18, TARS1, HMGN3, NAV2, TGFB1I1, STK39, C1QA, SETD5
